Organism: Homo sapiens
Source: Harmonizome dataset LINCS L1000 CMAP Signatures of Differentially Expressed Genes for Small Molecules
Set type: small molecule perturbation
Association: gene-small molecule associations by differential expression of gene following small molecule perturbation
Measurement: gene expression by L1000 assay

Increased expression (49):
- KRT14 (keratin 14)
- IFITM1 (interferon induced transmembrane protein 1)
- SPRR1B (small proline rich protein 1B)
- SERPINB3 (serpin family B member 3)
- ZNF589 (zinc finger protein 589)
- P3H2 (prolyl 3-hydroxylase 2)
- TARP (TCR gamma alternate reading frame protein)
- LY6D (lymphocyte antigen 6 family member D)
- KRT13 (keratin 13)
- GOLGA8A (golgin A8 family member A)
- SERPINB4 (serpin family B member 4)
- CSTA (cystatin A)
- SERPINB13 (serpin family B member 13)
- PDZK1IP1 (PDZK1 interacting protein 1)
- TACSTD2 (tumor associated calcium signal transducer 2)
- APOD (apolipoprotein D)
- DSG3 (desmoglein 3)
- COLEC12 (collectin subfamily member 12)
- TNFSF10 (TNF superfamily member 10)
- GSTP1 (glutathione S-transferase pi 1)
- SLPI (secretory leukocyte peptidase inhibitor)
- KRT5 (keratin 5)
- AQP3 (aquaporin 3 (Gill blood group))
- S100A9 (S100 calcium binding protein A9)
- NUPR1 (nuclear protein 1, transcriptional regulator)
- SOCS2 (suppressor of cytokine signaling 2)
- DSC3 (desmocollin 3)
- CENPE (centromere protein E)
- MMP12 (matrix metallopeptidase 12)
- MBNL2 (muscleblind like splicing regulator 2)
- ENPP2 (ectonucleotide pyrophosphatase/phosphodiesterase 2)
- KRT6B (keratin 6B)
- CST3 (cystatin C)
- TP63 (tumor protein p63)
- ALDH1A1 (aldehyde dehydrogenase 1 family member A1)
- 1060P11.3
- EFEMP1 (EGF-like fibulin extracellular matrix protein 1)
- TFAP2A (transcription factor AP-2 alpha)
- STOM (stomatin)
- CRYAB (crystallin alpha B)
- NEAT1 (nuclear paraspeckle assembly transcript 1)
- TPD52L1 (TPD52 like 1)
- SRGN (serglycin)
- KRT6A (keratin 6A)
- S100A8 (S100 calcium binding protein A8)
- CXCL6 (C-X-C motif chemokine ligand 6)
- TNS3 (tensin 3)
- CXCL5 (C-X-C motif chemokine ligand 5)
- CHI3L1 (chitinase 3 like 1)

Decreased expression (58):
C3orf52, PLAUR, PRKACB, F12, DUSP7, SMURF2, CXCL3, CCND2, JUN, SOX9, MAFF, CDC42EP3, ARL4C, RGS5, SLC20A1, PODXL, SH2B3, DKK1, F2RL1, CAB39, LIF, EPHA2, YRDC, DUSP6, EGR3,
PROM1, PTGER4, NOP16, CDKN1A, MAP2K3, ATF3, IER3, FOSL1, CD69, PRR7, FOSB, SERPINB2, RPP38, HBEGF, PHLDA2, ACAT2, THBS1, PHLDA1, TRAPPC3, GAL, KLF2, PLK3, CCN2, TSC22D2, DUSP5,
RGS4, CD9, CCND1, ENC1, CCN1, FBXL12, AKAP12, SYNJ2

Gene set: BRD-K95785537_PP 2_HCC515_6.0_h_10.0_um
